mitoxantrone-6755
Homo sapiens, Harmonizome dataset CMAP Signatures of Differentially Expressed Genes for Small Molecules

Set type: small molecule perturbation
Association: gene-small molecule associations by differential expression of gene following small molecule perturbation
Measurement: gene expression by microarray

Increased expression (98):
PALM MUC5AC MFAP5 TCIM PHAF1 MRPL41 RHOT2 SERPINB2 CD244 RIC3 TMSB15A FRMPD1 TNFAIP2 KIAA0087 PCDHB13 ANKRD1 ACHE GJD2 GPX5 SLC18A2 ST3GAL4 LILRB1 ATN1 SIGLEC8 AGXT
FGFR4 ARL3 APOF IGLJ3 HTR2A DUX4L8 SCGB2A1 CCN6 ADPRH NR0B1 RASSF4 MYL11 ABCG2 CDHR5 ZCCHC14 TBXA2R ZBTB7B TBC1D2 HACL2 NOD2 LDLR CLEC10A DCLK2 PRKCA RUNDC3A
P2RX1 NLRP3 KRT6A COL10A1 KCNH1 PTGIR C3 RIMS3 MEG3 MNMIP1 FGF18 EMILIN1 KAZALD1 GRIK3 KCNK13 PAEP SOX14 LMOD1 ACTA1 AVPR1A CMKLR2 IGLL3P ACOXL S100A5 TAT
IRF4 B3GALT2 ARHGEF15 PIWIL1 PGP ITGA4 CUL3 RBMY2FP ADAM22 CACNG1 MTHFR AKAP8L DBH LIG3 TTLL5 MSC HPS1 CAMK2B EPS8L1 TP53 KLKB1 SGCG OR1G1

Decreased expression (99):
- ADAMTS1 (ADAM metallopeptidase with thrombospondin type 1 motif 1)
- ADPRM (ADP-ribose/CDP-alcohol diphosphatase, manganese dependent)
- ADRB2 (adrenoceptor beta 2)
- ALAS1 (5'-aminolevulinate synthase 1)
- ANKRD49 (ankyrin repeat domain 49)
- AP1AR (adaptor related protein complex 1 associated regulatory protein)
- ARID4A (AT-rich interaction domain 4A)
- ARID5B (AT-rich interaction domain 5B)
- ASAP1-IT1 (ASAP1 intronic transcript 1)
- ASTE1 (asteroid structure-specific endonuclease 1)
- B3GNT2 (UDP-GlcNAc:betaGal beta-1,3-N-acetylglucosaminyltransferase 2)
- BANP (BTG3 associated nuclear protein)
- BCAS3 (BCAS3 microtubule associated cell migration factor)
- BHLHE40 (basic helix-loop-helix family member e40)
- CASP8AP2 (caspase 8 associated protein 2)
- CCN1 (cellular communication network factor 1)
- CCN2 (cellular communication network factor 2)
- CCNL1 (cyclin L1)
- CDKN1B (cyclin dependent kinase inhibitor 1B)
- CENPC (centromere protein C)
- CLK1 (CDC like kinase 1)
- CLK4 (CDC like kinase 4)
- CLP1 (cleavage factor polyribonucleotide kinase subunit 1)
- DCAF13 (DDB1 and CUL4 associated factor 13)
- DDIT4 (DNA damage inducible transcript 4)
- DHX35 (DEAH-box helicase 35)
- DOLK (dolichol kinase)
- DUSP6 (dual specificity phosphatase 6)
- FANCF (FA complementation group F)
- FASTKD5 (FASTK mitochondrial RNA regulator 5)
- FBXO5 (F-box protein 5)
- FEM1C (fem-1 homolog C)
- GJC1 (gap junction protein gamma 1)
- GPR87 (G protein-coupled receptor 87)
- GTF2H2B (general transcription factor IIH subunit 2B (pseudogene))
- H4C3 (H4 clustered histone 3)
- HLX (H2.0 like homeobox)
- HMGA2 (high mobility group AT-hook 2)
- ID1 (inhibitor of DNA binding 1)
- IER2 (immediate early response 2)
- IER3 (immediate early response 3)
- IER5 (immediate early response 5)
- IFIT5 (interferon induced protein with tetratricopeptide repeats 5)
- ISL1 (ISL LIM homeobox 1)
- JMJD1C (jumonji domain containing 1C)
- KANSL2 (KAT8 regulatory NSL complex subunit 2)
- KMT5A (lysine methyltransferase 5A)
- LIF (LIF interleukin 6 family cytokine)
- LOC100272216
- LPAR6 (lysophosphatidic acid receptor 6)
- MED7 (mediator complex subunit 7)
- MTERF1 (mitochondrial transcription termination factor 1)
- MYC (MYC proto-oncogene, bHLH transcription factor)
- NFKBIA (NFKB inhibitor alpha)
- PLK2 (polo like kinase 2)
- PNRC1 (proline rich nuclear receptor coactivator 1)
- POLR1B (RNA polymerase I subunit B)
- PPP1R10 (protein phosphatase 1 regulatory subunit 10)
- RAB20 (RAB20, member RAS oncogene family)
- RBM4B (RNA binding motif protein 4B)
- RND3 (Rho family GTPase 3)
- RNF113A (ring finger protein 113A)
- RSBN1 (round spermatid basic protein 1)
- RSRP1 (arginine and serine rich protein 1)
- RUFY2 (RUN and FYVE domain containing 2)
- SAMD9 (sterile alpha motif domain containing 9)
- SLC19A2 (solute carrier family 19 member 2)
- SLC38A2 (solute carrier family 38 member 2)
- SNAI2 (snail family transcriptional repressor 2)
- SNIP1 (Smad nuclear interacting protein 1)
- SPRY1 (sprouty RTK signaling antagonist 1)
- SS18L1 (SS18L1 subunit of BAF chromatin remodeling complex)
- STBD1 (starch binding domain 1)
- TBCC (tubulin folding cofactor C)
- TGIF1 (TGFB induced factor homeobox 1)
- TIPARP (TCDD inducible poly(ADP-ribose) polymerase)
- TMEM186 (transmembrane protein 186)
- TRAF6 (TNF receptor associated factor 6)
- TRIB1 (tribbles pseudokinase 1)
- TRIM13 (tripartite motif containing 13)
- TRIM32 (tripartite motif containing 32)
- TYW2 (tRNA wybutosine-synthesizing protein 2)
- WDR5B (WD repeat domain 5B)
- ZBED5 (zinc finger BED-type containing 5)
- ZBTB44 (zinc finger and BTB domain containing 44)
- ZNF112 (zinc finger protein 112)
- ZNF14 (zinc finger protein 14)
- ZNF16 (zinc finger protein 16)
- ZNF195 (zinc finger protein 195)
- ZNF217 (zinc finger protein 217)
- ZNF273 (zinc finger protein 273)
- ZNF35 (zinc finger protein 35)
- ZNF443 (zinc finger protein 443)
- ZNF552 (zinc finger protein 552)
- ZNF8 (zinc finger protein 8)
- ZNF84 (zinc finger protein 84)
- ZNF85 (zinc finger protein 85)
- ZSCAN16 (zinc finger and SCAN domain containing 16)
- ZSCAN9 (zinc finger and SCAN domain containing 9)
